Organism: Homo sapiens
Source: Harmonizome dataset Tahoe Therapeutics Tahoe 100M Perturbation Atlas
Set type: drug perturbation
Association: gene-drug perturbation associations by differential expression of gene following drug perturbation
Measurement: gene expression by RNA-seq

Increased expression (100):
HSP90AA1 ENO1 MT2A B2M PRELID2 SET HSP90AB1 FTL GBE1 RPS12 RPS3 PPP1R15A RPS17 ANXA1 RPL12 RAD51B PCBP2 NPM1 RPL37A RBMS3 SYNE2 MACROD2 SRRM2 ANP32B FLNA
PTMA TOP2A KTN1 FHIT SKAP2 TPM3 SRSF11 TMBIM6 NAP1L1 ZNF148 RPS8 PTP4A2 RPL9 MYH9 RPL18 UACA PKM DSPP KMT2E RPL35A HSPD1 WWOX NAALADL2 RPL23 VCAN
MACC1 APLP2 YWHAZ UTRN TPI1 MYL6 UGCG IMMP2L RPL5 RPL26 UBA6 RPS19 HNRNPU YWHAG FAM13A PLEKHA4 DNAJC5 CD46 ZNF292 HDGF EEF1G LMNA RPL7A RPL35 TAF15
AXL EIF3A GPRC5A DDIT4 TNFAIP2 SFPQ ATP5F1A NFIB EIF5B CDK19 IRS2 RNF213 RPL31 ANGPTL4 MYADM NFKBIA EIF2AK2 RNF145 TANC2 OCIAD2 PRRC2C SEC62 HNRNPA1 FHIP1A IARS2

Decreased expression (100):
- GAPDH (glyceraldehyde-3-phosphate dehydrogenase)
- HSPA5 (heat shock protein family A (Hsp70) member 5)
- ACTG1 (actin gamma 1)
- DCBLD2 (discoidin, CUB and LCCL domain containing 2)
- CCND1 (cyclin D1)
- IGFBP3 (insulin like growth factor binding protein 3)
- H1-0 (H1.0 linker histone)
- ANKRD10 (ankyrin repeat domain 10)
- AHNAK (AHNAK nucleoprotein)
- HSP90B1 (heat shock protein 90 beta family member 1)
- ITGB1 (integrin subunit beta 1)
- LOC112694756 (uncharaterized LOC112694756)
- TXNRD1 (thioredoxin reductase 1)
- ITGB8 (integrin subunit beta 8)
- DDX5 (DEAD-box helicase 5)
- SMURF2 (SMAD specific E3 ubiquitin protein ligase 2)
- CANX (calnexin)
- UBE2E2 (ubiquitin conjugating enzyme E2 E2)
- GNB1 (G protein subunit beta 1)
- PAX8 (paired box 8)
- PATJ (PATJ crumbs cell polarity complex component)
- BICD1 (BICD cargo adaptor 1)
- BIRC6 (baculoviral IAP repeat containing 6)
- ACTN4 (actinin alpha 4)
- UBC (ubiquitin C)
- CD44 (CD44 molecule (IN blood group))
- ASPH (aspartate beta-hydroxylase)
- SLC20A2 (solute carrier family 20 member 2)
- RAB7A (RAB7A, member RAS oncogene family)
- ATG7 (autophagy related 7)
- HMGA2 (high mobility group AT-hook 2)
- ARF1 (ARF GTPase 1)
- LAMC2 (laminin subunit gamma 2)
- CDCP1 (CUB domain containing protein 1)
- NF1 (neurofibromin 1)
- EIF1 (eukaryotic translation initiation factor 1)
- CD2AP (CD2 associated protein)
- LMAN1 (lectin, mannose binding 1)
- TPT1 (tumor protein, translationally-controlled 1)
- PLEKHB2 (pleckstrin homology domain containing B2)
- IARS1 (isoleucyl-tRNA synthetase 1)
- EGR1 (early growth response 1)
- DLC1 (DLC1 Rho GTPase activating protein)
- FAF1 (Fas associated factor 1)
- ZNF644 (zinc finger protein 644)
- KPNA4 (karyopherin subunit alpha 4)
- TCF12 (transcription factor 12)
- BRIP1 (BRCA1 interacting DNA helicase 1)
- RHEX (regulator of hemoglobinization and erythroid cell expansion)
- RPL34 (ribosomal protein L34)
- LARP4B (La ribonucleoprotein 4B)
- ANKHD1 (ankyrin repeat and KH domain containing 1)
- ANKLE2 (ankyrin repeat and LEM domain containing 2)
- AFF4 (ALF transcription elongation factor 4)
- RANBP17 (RAN binding protein 17)
- F3 (coagulation factor III, tissue factor)
- CLINT1 (clathrin interactor 1)
- KDM3A (lysine demethylase 3A)
- ERBIN (erbb2 interacting protein)
- TUBB (tubulin beta class I)
- SIPA1L3 (signal induced proliferation associated 1 like 3)
- FUS (FUS DNA/RNA binding protein)
- CMSS1 (cms1 ribosomal small subunit homolog)
- GPATCH8 (G-patch domain containing 8)
- RSL1D1 (ribosomal L1 domain containing 1)
- NSD2 (nuclear receptor binding SET domain protein 2)
- VCL (vinculin)
- SBF2 (SET binding factor 2)
- RPL8 (ribosomal protein L8)
- ZC3H11A (zinc finger CCCH-type containing 11A)
- ANKRD17 (ankyrin repeat domain 17)
- NDRG1 (N-myc downstream regulated 1)
- EMP1 (epithelial membrane protein 1)
- SCLT1 (sodium channel and clathrin linker 1)
- NCOR1 (nuclear receptor corepressor 1)
- FBXO11 (F-box protein 11)
- RAB3GAP1 (RAB3 GTPase activating protein catalytic subunit 1)
- AGPAT3 (1-acylglycerol-3-phosphate O-acyltransferase 3)
- HDLBP (high density lipoprotein binding protein)
- BRWD1 (bromodomain and WD repeat domain containing 1)
- COPB2 (coat protein complex I subunit beta 2)
- MAP3K2 (mitogen-activated protein kinase kinase kinase 2)
- PHIP (PHIP subunit of CUL4-Ring ligase complex)
- LRRFIP1 (LRR binding FLII interacting protein 1)
- LAMA4 (laminin subunit alpha 4)
- PPP2CA (protein phosphatase 2 catalytic subunit alpha)
- MARCHF6 (membrane associated ring-CH-type finger 6)
- UBR5 (ubiquitin protein ligase E3 component n-recognin 5)
- ZBTB20 (zinc finger and BTB domain containing 20)
- PABPC1 (poly(A) binding protein cytoplasmic 1)
- U2SURP (U2 snRNP associated SURP domain containing)
- HNRNPK (heterogeneous nuclear ribonucleoprotein K)
- SVIL (supervillin)
- NFX1 (nuclear transcription factor, X-box binding 1)
- CSNK1A1 (casein kinase 1 alpha 1)
- CRK (CRK proto-oncogene, adaptor protein)
- CAPN2 (calpain 2)
- FIGN (fidgetin, microtubule severing factor)
- LARP1 (La ribonucleoprotein 1, translational regulator)
- SENP5 (SUMO specific peptidase 5)

Gene list: Ralimetinib dimesylate_HEC-1-A
Ralimetinib dimesylate perturbation in HEC-1-A cell line (Tahoe Therapeutics)
